# CRYBG2

Organism: Homo sapiens
Source: CM4AI KOLF21J CRISPRi Gene Perturbation Atlas, Harmonizome

Up-regulated genes (249):
GPHN, DKK2, HNF1B, KCND3, MRPL54, ABRAXAS1, WFDC8, SERPINA10, FMR1NB, DEPDC1B, DAPK1, KRTAP5-11, LAMB4, CRB3, PDZD9, PRG2, BRF1, MYBPHL, RSPRY1, PRB4, RAB40AL, FIBIN, OR2AG2, CA1, CDH17,
MTRF1L, RNF112, WNT9B, UTS2R, PCDHB6, SIGLEC15, SPAG4, RABEP2, TMEM132D, FAM3D, VCX3A, GLRX2, RS1, NICOL1, TSLP, SERPINB8, PCDHGA9, TMEM229B, ACE2, SORCS1, DRC1, SLC39A8, ITPKA, SCN5A, IFIT1B,
FRG2C, PRSS53, HIGD1B, GPR34, NOX3, MTHFR, OCM2, CSTL1, P2RX3, MT1M, SULT2A1, CTNNA3, IL4I1, MMP14, TEX26, ZMIZ1, PSG5, PPEF2, PHLDB2, PCDH12, CLEC4D, CSAG3, RXFP1, CDKN2B, ANKRD45,
HIGD1C, ACRBP, FBXO40, XKR3, NIBAN3, NPAS4, GGN, KCNE2, RBM25, LSP1, WDR77, CEACAM20, CYP1A1, GYG1, CPHXL2, ZCCHC12, GUCY2F, IL26, PNOC, ARL13A, CXCR5, CPB1, TMEM207, TRPC7, CLEC18A,
GNGT2, LRRC71, PAX7, TAF7L, CCDC17, MZT2A, KLK11, NRN1, SAA1, APOL1, COX6A2, VWA3A, HES7, RP1, PRR4, TMEM132B, ABCC9, RASA4B, WFDC6, MYADML2, TRAPPC2B, LRRC25, GPX8, VWA7, C1QL2,
NBPF8, IL9R, EOMES, KCNIP3, CFAP184, STRA8, MMRN1, SPHK1, SCN3A, DCST1, REN, TMEM17, ZC3H11B, CBX8, DENND4B, ASAH2, HJV, PPBP, CD34, MOBP, CRHBP, ARMC7, FGF20, PLEKHH3, LBX2,
KLHL31, ABHD15, BASP1, AANAT, WFDC1, SLX1A, GFRAL, FCF1, NGB, GRIN3B, THTPA, RPAP3, ZNF416, SMIM41, GRAP2, SPOP, GPR20, SULT1A3, CELA1, SUMO1, LAX1, ETV3L, GJB1, PGM5, NEK8,
SMCP, SARNP, RPS25, FIGNL1, NT5DC4, SLC26A4, IL23A, PABPC1L2A, APOB, EFCAB3, SLC16A13, MIS12, HIRA, OLIG2, ANKRD34A, SLC16A8, DLG1, TFEB, SLC16A11, YY1, RGPD6, KCNK15, PTGS1, SIM2, MYCT1,
CD52, GABRA4, HMGCLL1, HS3ST6, POLR1C, PKP1, ZNF827, TSPYL5, GABRR1, SLC26A7, PPM1M, SMIM31, TPPP3, CD300E, BSX, HGD, UNC80, HHIPL2, EIF2S3B, EIF4A3, OVOL1, STEAP4, GABRR3, NUTM2D, GLIPR1L2,
AKAP1, PRSS21, ZNF366, MLN, MAGEA4, GGT5, CCL15, CTBP1, CCDC62, PPM1L, DDIAS, CCDC78, MAEL, HTR2B, CSRP3, GPR52, ITGB3, KLHL33, PPP2R1A, PITX3, GDNF, GPR37L1, CHADL, MAP2K4
